CRCGN015_MCF10A.WT.HP_24H:E20
Homo sapiens, Harmonizome dataset Carcinogenome Chemical Perturbation Carcinogenicity Signatures

n,n??=-diacetylbenzidine 34.09 um perturbation at 24 h in MCF10A.WT.HP (Carcinogenome)

Set type: small molecule perturbation
Association: gene-small molecule perturbation associations by differential expression of gene following small molecule perturbation
Measurement: gene expression by L1000 assay

Increased expression (13):
CXCL2 TBX2 TCTN1 SNAP25 HMGA2 MYC TNIP1 LOC124907782 ATP11B RPIA PACSIN3 MTA1 NETO2

Decreased expression (18):
- ALDOC (aldolase, fructose-bisphosphate C)
- STUB1 (STIP1 homology and U-box containing protein 1)
- HSD17B11 (hydroxysteroid 17-beta dehydrogenase 11)
- PRR15L (proline rich 15 like)
- TOMM70 (translocase of outer mitochondrial membrane 70)
- HSPB1 (heat shock protein family B (small) member 1)
- HAT1 (histone acetyltransferase 1)
- CD81 (CD81 molecule)
- HMGCR (3-hydroxy-3-methylglutaryl-CoA reductase)
- INSIG1 (insulin induced gene 1)
- CREG1 (cellular repressor of E1A stimulated genes 1)
- CDPF1 (cysteine rich DPF motif domain containing 1)
- SESN1 (sestrin 1)
- ECD (ecdysoneless cell cycle regulator)
- SLC35A1 (solute carrier family 35 member A1)
- ABHD4 (abhydrolase domain containing 4, N-acyl phospholipase B)
- MLLT11 (MLLT11 transcription factor 7 cofactor)
- ARID4B (AT-rich interaction domain 4B)
